# CPC006 A375 6H-BRD-K12184916-0.63

Organism: Homo sapiens
Source: Enrichr library LINCS L1000 Chem Pert
Set type: genes differentially expressed after treatment with a drug or compound
Resource: https://clue.io/

Up-regulated or higher (32):
AKT1 ALDH7A1 ARFGAP1 BABAM2 BIRC2 BTN3A2 CAPN10 CAV2 CAV3 CDKN2D CNOT7 CSNK1A1 DHRS12 DKK3 EDNRB FOXG1 GREM2 HACD3 HK1 HSD17B11 ITGB5 KIAA0753 MFNG PCLAF PSMB1
RBM6 RHOV SHB SMC1A SMNDC1 STK38 TM4SF1

Down-regulated or lower (41):
ABHD2, ALDH6A1, ALDOB, AP1M2, APOE, BABAM2, BNC2, CCL18, CD320, CD86, CHEK2, COX7C, CPA2, CREB3L1, CST5, DAG1, DSP, DYNLL1, EED, EHD1, ELAVL4, ELK4, GAPDH, GINS3, GOSR2,
HOMER2, HSPH1, IGFBP2, ITGA2, JMJD7, LPGAT1, MELK, NOP14-AS1, NTRK2, OLFML2B, PDLIM1, PHGDH, PRL, SLC35F6, TMEM258, ZNF586
